Gene list: LJP005 SKBR3 3H-buparlisib-0.37
Species: Homo sapiens
Database: Enrichr library LINCS L1000 Chem Pert
Set type: genes differentially expressed after treatment with a drug or compound
Resource: https://clue.io/

Up-regulated or higher (29):
BPHL, CA12, STC2, HMGB2, CRIP1, SCNN1A, CPD, TPD52L1, MAGED2, CYP26B1, VLDLR, GARRE1, KDM3A, AOPEP, PAPSS2, UCHL1, NOS3, ARID5B, IFI27, BCL11A, DDAH1, CRABP1, CCNG2, CITED2, GPM6B,
SULF1, RBM47, SERPINB9, RHOB

Down-regulated or lower (22):
MSMO1 ATP2A3 SCG5 CELF2 PLAC8 CA2 HSPH1 XIST MAFF RAD51C AREG GAS7 AMD1 FABP5 LPL SCD SLC5A6 MCTP1 SLC7A5 CXCL8 PHLDA1 SNCA
